# PUM1

Organism: Homo sapiens
Source: CM4AI KOLF21J CRISPRi Gene Perturbation Atlas, Harmonizome

Up-regulated genes (400):
ABRACL, ACER3, ADAM28, ADCY4, ADGRE5, AGAP6, AKAP12, AKAP6, ALDH4A1, ALOX15, AMDHD1, ANGPT1, ANK1, ANK2, ANKFN1, ANO1, ANO9, AOC2, APOA1, ARAP2, ARHGAP27, ARHGDIB, ARL11, ARL4D, ARMC6,
ARSI, ASB6, B3GALT2, B3GNT9, B4GALNT1, B4GALT7, BAIAP3, BCAS3, BEND6, BEST1, BFSP1, BHLHA15, BMP2, BNC1, BOLL, BRI3, BTN3A3, C1QL1, C3orf62, C3orf70, C6orf163, C7orf78, C9orf153, CACNG4, CATSPERD,
CCDC13, CCDC178, CCDC43, CCDC71L, CCDC92, CCL25, CD200R1, CDC42EP5, CDHR2, CDKL4, CDKN2B, CEACAM20, CEBPA, CERKL, CFAP251, CFAP70, CGB7, CHRNA9, CLCF1, CLCN2, CLEC4A, CLEC4C, COL18A1, COX7A1, CPED1,
CPN1, CPTP, CRYBB1, CST6, CTRL, CYB561D1, CYP11A1, CYP2E1, CYP4Z1, DCDC2B, DCLK3, DDX25, DDX60L, DERA, DKKL1, DLEC1, DNAH2, DOCK8, DPPA5, DR1, DUSP19, DUSP26, DUSP28, EBF1, ECRG4,
EDDM13, EFCAB12, EFCAB5, EFHB, EGF, EPHX4, EPS15, ERVFRD-1, ETS1, EVA1A, EXD1, EXOC4, EXOSC6, F13A1, FAAP100, FABP6, FAM110D, FAM114A2, FAM117A, FAM133B, FAM241A, FAM47E, FBXO4, FBXO6, FGD3,
FGFBP2, FHDC1, FHIP2B, FIBCD1, FOXP3, GABRA2, GADD45G, GALNT4, GALNT9, GALR1, GARIN1B, GARS1, GAS2, GFI1B, GFY, GGA2, GHDC, GLB1L2, GLIPR1L1, GNAQ, GNRHR, GOLGA6L9, GPER1, GPNMB, GPR162,
GPR171, GUCY2C, H4C4, HBEGF, HCLS1, HHAT, HIGD1B, HLA-DPA1, HMGCLL1, HOMER3, HPGD, HS3ST2, HSH2D, HSPB6, HYPK, IDNK, IFI35, IFI6, IFIH1, IFIT1, IGFBP3, INHBA, INPP4B, IP6K3, IPO13,
IQUB, ISG20, ISM1, ITGA4, ITGA7, ITGB1BP2, IZUMO1, IZUMO2, KANK3, KBTBD11, KBTBD4, KCNE3, KCNG2, KCNJ12, KCNJ4, KCNJ8, KLHL34, KLK10, KREMEN2, KRT86, KYNU, LAMB3, LAMTOR3, LCN10, LDHC,
LGALS2, LOXHD1, LRRC27, LRRC74A, LRRTM1, LTB, LY6G5C, LZTR1, MAN1B1, MANSC1, MAP6, MATCAP2, MATN3, MC1R, MEX3B, MGAM, MID2, MLKL, MMP21, MRGPRF, MRPL53, MT1M, MTAP, MUC13, MUC19,
MXD1, MYH2, MYLK4, MYO15A, MYO3B, NAXD, NCR1, NFKBIE, NFKBIZ, NHLH1, NKD1, NLGN2, NME5, NOXRED1, NPAS2, NRIP1, NTNG2, NXNL1, ODAD1, OR2A12, OSBPL7, OTOA, P2RX6, P2RY11, PAFAH1B2,
PAQR4, PAQR7, PCDH9, PCDHB10, PCDHB9, PCOLCE, PDCL2, PDE4B, PDE7B, PDGFRA, PDGFRL, PHYHIP, PIK3CA, PKHD1, PKN2, PLA2R1, PLAAT4, PLAC9, PLIN5, PLPPR2, PLXNA3, POP4, PRCD, PROX1, PRSS53,
PRTN3, PSKH2, PTGES, RASAL3, RASD2, RASGEF1C, RASSF5, RASSF9, RBM14, RBM43, RCAN1, RDH12, RELT, RHBDL1, RHPN1, RMP24, RNF144B, RNF175, RNF227, RPH3AL, RTTN, RUFY3, RUMY3, SAMD10, SAMHD1,
SCAND3, SCN10A, SCRG1, SERPINE1, SGK2, SH2D2A, SH2D6, SHISA8, SHISAL1, SHOC1, SIRT2, SKAP1, SLC10A7, SLC12A1, SLC17A8, SLC24A4, SLC26A6, SLC26A9, SLC49A3, SLC7A7, SLC8A3, SLPI, SMIM10, SMIM41, SMIM45,
SMYD2, SNAI1, SNRPE, SOX30, SP6, SPSB4, ST7, STAR, STKLD1, STX19, STYK1, SULT1C4, SUSD5, SYNGAP1, SYT3, SYTL4, TAGLN3, TARS2, TAS2R30, TATDN2, TBX15, TCEAL5, TEKTIP1, TM4SF18, TMEM102,
TMEM145, TMEM179B, TMEM204, TMEM64, TMEM81, TMSB15C, TNFRSF17, TOMM40L, TPP1, TRABD2A, TRAF1, TRIM21, TRIM45, TRPA1, TTC1, TTC27, TXK, TXLNB, UPK1A, USP9X, VAMP1, VEGFD, VMAC, VSTM1, WFDC13,
WWC2, XKR3, ZAN, ZBTB16, ZBTB7C, ZFP3, ZNF177, ZNF263, ZNF350, ZNF354B, ZNF383, ZNF385D, ZNF431, ZNF485, ZNF540, ZNF546, ZNF552, ZNF624, ZNF736, ZNF75D, ZNF768, ZNF841, ZNF844, ZNF879, ZNG1F
